Organism: Mus musculus
Source: Enrichr library RNAseq Automatic GEO Signatures Mouse
Set type: genes differentially expressed between conditions of a GEO RNA-seq study

Up-regulated or higher (250):
2210418O10Rik, 2610021A01Rik, 3830403N18Rik, 4930522L14Rik, 5330438D12Rik, Acer2, Acp1, Acss3, Adat1, Adprm, ADSS, Ajm1, Amy1, Anapc4, Ankrd26, Anks3, Apc, Arid4a, Arl6, Armc7, Armcx3, Arrdc2, Arrdc3, Atad1, Atg4a,
Atp6ap2, Atxn3, Bhlhb9, Bmi1, Brca2, Btbd10, Carnmt1, Casp12, Casp3, Ccdc171, Ccdc174, Ccdc66, Ccdc71l, Ccz1, Cdadc1, Cdc14a, Cenph, Cenpk, Cetn2, Cfap20, Chmp1b2, Chmp2b, Cirsr, Clcn4, Cldnd1,
Cntf, Commd8, Cr1l, Crebzf, Ctso, Cyp1b1, Cyp39a1, Dnase1l1, Dynlt3, Eapp, Exosc7, Fam174a, Fbxl3, Fgfbp3, Fmnl2, Frk, Fundc1, Rufy3, Gadd45b, Gbp6, Gem, Gm10778, Gm11331, Gm14296, Gm14326,
Gm14418, Gm15128, Gm15542, Gm1818, Gm2026, Gm20521, Gpx8, H3f3b, H4c9, Hectd2, Hmgn5, Hsp90aa1, Hypk, Ica1, Ier3ip1, Ift74, Iigp1, Iigp1c, Ikzf5, Jade3, Jtb, Kbtbd3, Krcc1, Krr1, LHFP,
Lrrc4c, Map2, Marcks, Hgf, Mettl28, Mfap1b, Mfap3l, Mfsd1, Mitd1, Mob1a, Mospd1, Mr1, Mrfap1, Mterf1a, Mtf2, Mylip, Myo1b, Nap1l1, Napg, Ncbp2, Nck2, Nectin3, Nek7, Ngrn, Ninl,
Nlrc3, Nol7, Nol8, Npm1, Nr4a2, Obi1, Ogfrl1, Parp9, Pbx3, Pdcl, Pdk4, Pdp1, Peli1, Pggt1b, Pgm2l1, Phf20l1, Phldb2, Pla2g4a, Pms1, Poglut2, Ppic, Ppp1r3c, Ppp2r3a, Purg, Pwwp3b,
Rab30, Rabgap1l, Rars2, Rbbp8, Rbbp9, Rgs2, Riok1, Rlig1, Rnase4, Ro60, RP23-414I24.11, Rpp30, Rraga, Rsrc1, Rufy2, Sbds, Cd36, Sdcbp, Sec62, Selenop, Serinc1, Serpinb8, Wbp4, Sft2d3, Sgcb,
Sgo1, Sgpp1, Skap2, Slbp, Slc16a4, Slc17a5, Slc25a30, Smad9, Smc5, Snapin, Socs2, Spc25, Sppl2a, Sptlc3, Srpk2, Steap4, Stk3, Taf9b, Tbc1d32, Tbce, Tceal8, Tceal9, Tcim, Tex30, Thap1,
Thrb, Tirap, Tmem123, Tmem184c, Tmem243, Tmem69, Tmt1a, Tnfaip8, Trim39, Tsga10, Tspan3, Ttc19, Ttc8, Ublcp1, Ubxn4, Ufm1, Unc50, Vamp4, Vbp1, Vps33b, Vps50, Wdr53, Wdr5b, Xlr, Zc4h2,
Zcchc8, Zdhhc2, Zfp119a, Zfp119b, Zfp2, Zfp280c, Zfp422-ps, Zfp433, Zfp518a, Zfp595, Zfp606, Zfp61, Zfp692, Zfp820, Zfp867, Zfp930, Zfp937, Zfp944, Zfp952, Zfp975, Zfp976, Zfp991, Zfp992, Zranb2, Zrsr2-ps1

Down-regulated or lower (250):
1700020L24Rik, Abca7, Abcc1, Acad12, Acsf3, Acta1, Actn3, Adgrf5, Adgrg1, Agrn, Aldh18a1, Alg9, Amotl2, Ang6, Anks6, Anxa8, Aoc3, Apobec3, Aqp1, Asxl1, Atp1a2, Atp2a2, Atp2a3, Atp2b4, AU021092,
Bcar1, Bcar3, Boc, C3, Camsap3, Carm1, Cbr2, Ccdc80, Ccdc92, Ccn1, Cdc42ep2, Cdk18, Cdsn, Cebpa, Ces2g, Chac1, Chst1, Cldn15, Clpb, Cluh, Cmip, Cnksr3, Cntnap1, Col15a1, Col18a1,
Col1a1, Col3a1, Col4a1, Col5a3, Col6a1, Col6a2, Col6a3, Coro2b, Cyp2ab1, Cyp4f16, Dcaf15, Dctd, Ddx56, Def8, Dennd2d, Dgat2, Dhcr24, Dhcr7, Dpep2, Dpf2, Dyrk1b, Ear-ps10, Ear1, Ears2, Ednra,
Egfl7, Egln3, Eif4g1, Elp6, Entpd6, Etv5, Far2, Farsa, Fasn, Fbln2, Fbn1, Fdps, Fem1a, Ffar2, Focad, Fosl1, Ganab, Gbgt1, Gchfr, Ggt5, Ghrh, Glg1, Gm10221, Gm10254, Gm11942,
Gm14494, GM20425, Gm2546, GM42641, Gna11, Gpat3, Gpc4, Gpr35, Gtf3c1, Herpud1, Hip1, Hmgxb3, Hspg2, Hyou1, Inhbb, Irs2, Itga7, Kcnab2, Kcnk3, Kdm4b, Kdm5c, Kif18b, Klhl25, Krt8, Lama4,
Lamb1, Lamb3, Lamc1, Ldlr, Ldlrap1, Lgals3bp, Lrrc17, Ltbp2, Ltbp4, Ly6a, Maff, Mgll, Msto1, Ndrg1, Nid1, Nid2, Nnmt, Nob1, Nomo1, Npc1, Npr1, Nr1d1, Nr1h3, Ear2, Nup205,
Olfml2b, P4ha1, Pcbp3, Pcdh1, Pcdhgb4, Pcif1, Pck2, Pcyt1b, Pdia4, Pdzk1, Pemt, Phgdh, Phrf1, Pin1, Plk1, Poc1a, Poll, Polr2a, Pom121, Pop1, Ppard, Ppp1r13b, Ppp1r16a, Prag1, Prelp,
Prl2c5, Prmt2ip, Prmt7, Prr5l, Prrc2a, Pskh1, Ptk2b, Pvr, Pxdn, Pycr1, Rab11b-ps2, Rad51d, Rasd1, Rcc2, Retn, Rgma, Zfp36, Rnf167, Rnf26, Rpl36-ps12, Rps6ka1, Rptor, Rtn4rl2, Sack1h, Sbf1,
Sbsn, Scd3, Sema3f, Sesn2, Sez6l2, Sh2d3c, Sh3bp4, Sh3tc2, Siglec1, Sik3, Slc12a4, Slc12a7, Slc13a4, Slc25a25, Slc2a1, Slc43a3, Slc45a4, Slc5a6, Slc7a1, Slc7a5, Smurf1, Sort1, Spry1, Srebf2, Syvn1,
Tango6, Tbc1d2, Ticam1, Tmem116, Tmem216, Tmem254, Tmem268, Tmem63a, Tmt1b, Tnfaip8l1, Trak1, Trarg1, Trem2, Trib3, Trim29, Tst, Uggt1, Unc5b, Vcl, Vsir, Xpnpep2, Ybx2, Zfp395, Zfp526, Znfx1

Set: Pre-Adipocyte Indoxyl Sulphate Ldl GSE152724 1
Study: GSE152724
